Gene set: AB-09-YX02_0.01uM
Species: Homo sapiens
Database: Harmonizome dataset NIBR DRUG-seq U2OS MoA Box Gene Expression Profiles
Description: Dose=0.01uM, p-Coumaric acid (Novartis, 637542)
Link: https://pubchem.ncbi.nlm.nih.gov/compound/637542
Set type: drug perturbation
Association: gene-drug perturbation associations by differential expression of gene following drug perturbation
Measurement: gene expression by RNA-seq

Increased expression (46):
- PPDPF (pancreatic progenitor cell differentiation and proliferation factor)
- BUD31 (BUD31 spliceosome associated protein)
- FBXW5 (F-box and WD repeat domain containing 5)
- ACTR1A (actin related protein 1A)
- GNA12 (G protein subunit alpha 12)
- RPL37A (ribosomal protein L37a)
- FKBP1A (FKBP prolyl isomerase 1A)
- CBX1 (chromobox 1)
- ATP5MF (ATP synthase membrane subunit f)
- SNRPB (small nuclear ribonucleoprotein polypeptides B and B1)
- DCXR (dicarbonyl and L-xylulose reductase)
- CST3 (cystatin C)
- KEAP1 (kelch like ECH associated protein 1)
- RPS5 (ribosomal protein S5)
- CDC20 (cell division cycle 20)
- UCK2 (uridine-cytidine kinase 2)
- UBC (ubiquitin C)
- PLEC (plectin)
- COX8A (cytochrome c oxidase subunit 8A)
- MFAP2 (microfibril associated protein 2)
- RPS28 (ribosomal protein S28)
- SSR4 (signal sequence receptor subunit 4)
- AXL (AXL receptor tyrosine kinase)
- HSD17B10 (hydroxysteroid 17-beta dehydrogenase 10)
- RAD9A (RAD9 checkpoint clamp component A)
- RPS15 (ribosomal protein S15)
- NDUFA11 (NADH:ubiquinone oxidoreductase subunit A11)
- MRPS11 (mitochondrial ribosomal protein S11)
- EIF5AL1 (eukaryotic translation initiation factor 5A like 1)
- TAF6 (TATA-box binding protein associated factor 6)
- MAPK12 (mitogen-activated protein kinase 12)
- CD81 (CD81 molecule)
- POLR2L (RNA polymerase II, I and III subunit L)
- SSNA1 (SS nuclear autoantigen 1)
- NDUFB7 (NADH:ubiquinone oxidoreductase subunit B7)
- PLEKHJ1 (pleckstrin homology domain containing J1)
- COTL1 (coactosin like F-actin binding protein 1)
- CIB1 (calcium and integrin binding 1)
- APEH (acylaminoacyl-peptide hydrolase)
- ZNF221 (zinc finger protein 221)
- SNRPD2 (small nuclear ribonucleoprotein D2 polypeptide)
- SF3B6 (splicing factor 3b subunit 6)
- COL6A2 (collagen type VI alpha 2 chain)
- RASA4B (RAS p21 protein activator 4B)
- PRAF2 (PRA1 domain family member 2)
- CAPNS1 (calpain small subunit 1)

Decreased expression (88):
- CREB5 (cAMP responsive element binding protein 5)
- CYFIP1 (cytoplasmic FMR1 interacting protein 1)
- OBSCN (obscurin, cytoskeletal calmodulin and titin-interacting RhoGEF)
- ARG2 (arginase 2)
- CKS2 (CDC28 protein kinase regulatory subunit 2)
- SPTBN1 (spectrin beta, non-erythrocytic 1)
- IQCC (IQ motif containing C)
- CBX2 (chromobox 2)
- EIF1 (eukaryotic translation initiation factor 1)
- NME1-NME2 (NME1-NME2 readthrough)
- TMED10 (transmembrane p24 trafficking protein 10)
- CUTA (cutA divalent cation tolerance homolog)
- DERPC (DERPC proline and glycine rich nuclear protein)
- NAA50 (N-alpha-acetyltransferase 50, NatE catalytic subunit)
- EEF1A1 (eukaryotic translation elongation factor 1 alpha 1)
- CCT6A (chaperonin containing TCP1 subunit 6A)
- SUPT20H (SPT20 homolog, SAGA complex component)
- GORASP2 (golgi reassembly stacking protein 2)
- TMEM14A (transmembrane protein 14A)
- METAP2 (methionyl aminopeptidase 2)
- HSDL1 (hydroxysteroid dehydrogenase like 1)
- CDKN1B (cyclin dependent kinase inhibitor 1B)
- ATP5PF (ATP synthase peripheral stalk subunit F6)
- TRIP12 (thyroid hormone receptor interactor 12)
- YAP1 (Yes1 associated transcriptional regulator)
- TMEM50A (transmembrane protein 50A)
- RPL12 (ribosomal protein L12)
- SH2B1 (SH2B adaptor protein 1)
- RNASEH1 (ribonuclease H1)
- DYNLL1 (dynein light chain LC8-type 1)
- MBTPS1 (membrane bound transcription factor peptidase, site 1)
- ANKRD16 (ankyrin repeat domain 16)
- PTGES3 (prostaglandin E synthase 3)
- PABPC1L (poly(A) binding protein cytoplasmic 1 like)
- RPL3 (ribosomal protein L3)
- TMEM98 (transmembrane protein 98)
- TMED3 (transmembrane p24 trafficking protein 3)
- RAPGEF2 (Rap guanine nucleotide exchange factor 2)
- COPRS (coordinator of PRMT5 and differentiation stimulator)
- ELAVL1 (ELAV like RNA binding protein 1)
- TM2D3 (TM2 domain containing 3)
- TMEM150A (transmembrane protein 150A)
- LAMTOR5 (late endosomal/lysosomal adaptor, MAPK and MTOR activator 5)
- ZCCHC17 (zinc finger CCHC-type containing 17)
- SAV1 (salvador family WW domain containing protein 1)
- RPL11 (ribosomal protein L11)
- CEBPD (CCAAT enhancer binding protein delta)
- RECQL5 (RecQ like helicase 5)
- TBC1D2 (TBC1 domain family member 2)
- SF1 (splicing factor 1)
- MAPK3 (mitogen-activated protein kinase 3)
- ALDH3A2 (aldehyde dehydrogenase 3 family member A2)
- NPC2 (NPC intracellular cholesterol transporter 2)
- FASTKD5 (FASTK mitochondrial RNA regulator 5)
- PCNX3 (pecanex 3)
- LMCD1 (LIM and cysteine rich domains 1)
- ISCA2 (iron-sulfur cluster assembly 2)
- LRIG3 (leucine rich repeats and immunoglobulin like domains 3)
- CDC25A (cell division cycle 25A)
- COPS2 (COP9 signalosome subunit 2)
- NOMO1 (NODAL modulator 1)
- GNAS (GNAS complex locus)
- EMC6 (ER membrane protein complex subunit 6)
- SSH1 (slingshot protein phosphatase 1)
- CMTM3 (CKLF like MARVEL transmembrane domain containing 3)
- SYVN1 (synoviolin 1)
- SNX11 (sorting nexin 11)
- C19orf73 (chromosome 19 open reading frame 73)
- NPM1 (nucleophosmin 1)
- RPS4X (ribosomal protein S4 X-linked)
- EIF3D (eukaryotic translation initiation factor 3 subunit D)
- ENSA (endosulfine alpha)
- IER3IP1 (immediate early response 3 interacting protein 1)
- SRSF3 (serine and arginine rich splicing factor 3)
- RPS6 (ribosomal protein S6)
- CTSB (cathepsin B)
- WWOX (WW domain containing oxidoreductase)
- NADK2 (NAD kinase 2, mitochondrial)
- COX7A2 (cytochrome c oxidase subunit 7A2)
- YBX1 (Y-box binding protein 1)
- PJA1 (praja ring finger ubiquitin ligase 1)
- ZNF346 (zinc finger protein 346)
- SOD1 (superoxide dismutase 1)
- TMCC2 (transmembrane and coiled-coil domain family 2)
- CHCHD1 (coiled-coil-helix-coiled-coil-helix domain containing 1)
- FANCE (FA complementation group E)
- SGF29 (SAGA complex associated factor 29)
- IST1 (IST1 factor associated with ESCRT-III)
